Organism: Homo sapiens
Source: Enrichr library LINCS L1000 Chem Pert
Set type: genes differentially expressed after treatment with a drug or compound
Resource: https://clue.io/

Up-regulated or higher (248):
ABCB6, ABCC3, ABCC6, ABCF3, ACAT2, ACOX3, ADAM17, ADAM22, ADAM23, AKR1C2, AKR1C3, ALDH3A2, ANGPTL2, ANP32A, AOX1, APBA1, APBB2, APIP, APOE, APOOL, AQP1, ARHGAP19, ARHGAP22, ARHGAP28, ARHGDIA,
ARHGEF18, ARID1A, ATP6AP2, ATP6V0A2, ATRX, AURKA, B3GALT4, BAP1, BAX, BCL7C, BDH2, BEST2, BHMT2, BMP15, BRMS1, BTD, BTN2A2, C1QB, C2CD3, CA12, CA5BP1, CACNA1D, CACNA1F, CALU, CAMK2B,
CAPN1, CAPN10, CAPRIN1, CASQ2, CBFA2T2, CCDC144A, CCNA1, CCNA2, CCND2, CD300A, CD44, CDK10, CDK13, CDKN2A, CDKN2D, CDO1, CDS2, CEP57, CEP68, CFAP298, CFH, CHD5, CHERP, CHIT1, CHRDL1,
CLASP2, CLCN7, CLDN18, CLPX, CLU, CMPK1, COL1A1, COPS7B, COPS8, CPNE6, CRH, CRISP1, CRYGB, CS, CSF2, CTSS, CYP2A7, DAPK1, DCTD, DCUN1D4, DDX52, DGCR8, DHRS12, DICER1, DKFZP434A062,
DKK3, DLGAP1, DMTN, DNAJC15, DNMT3L, DPM2, DPT, DR1, DSG2, DST, DSTNP2, DTL, DYRK2, ECEL1, EDEM3, EI24, ELP4, EN2, ENSA, EPHA3, ERBB3, ETV2, FAM168B, FAM174C, FAM234B,
FAM53C, FAS, FBL, FBXL14, FBXO24, FRS2, FSHB, FYN, FZR1, GADD45A, GALR2, GDF10, GHR, GK, GNAI2, GNAI3, GNG12, GP9, GRK6, GSC2, GTF2E2, GTF2H3, GUCY1B1, GUCY1B2, H2AX,
HAB1, HIGD1B, HMGXB4, IFT122, IGF1R, IMPDH1, ITGB3, ITGB4, KAT2B, KAT8, KATNA1, KDM6A, KRAS, KRIT1, KRT5, L1CAM, LAMA3, LHCGR, LIG3, LIMCH1, LIN7A, LMX1B, LOC145678, LST1, MACROH2A1,
MAP2K2, MAP3K4, MEIS3P1, MFF, MIA2, MPC2, MPIG6B, MTMR7, NAXD, NBR1, NCR3, NEU2, NFIB, NOP14-AS1, NOTCH1, NOX4, NPAS2, NR2F6, NSG2, OGFRL1, P2RX5, PACSIN3, PBX1, PDGFRA, PID1,
PKP3, PLS1, PMEPA1, PNLIPRP2, PNP, PPIG, PPP1R3D, PPP2R5D, PPP6R1, PROM1, PRPF18, PRRC2A, PTGES, PTK2B, PTN, PTPRF, RAB3GAP2, RARB, RASA1, RC3H2, REEP4, RIPOR1, SLC17A7, SLCO5A1, SMC1A,
SNX6, SPP1, ST3GAL6, TAF1A, TAF7L, TCP10L3, TDRD3, THRA, TIMP2, TLR5, VAMP2, VCAM1, VWA7, WNT7A, WSB2, XK, ZC3H7B, ZNF586, ZNF816, ZWILCH, ZWINT, ZXDB, ZXDC

Down-regulated or lower (201):
STAT5B CHD3 ZRSR2 ZNRF4 AASDHPPT EBP DUSP3 KLK8 DNAJC4 UTP25 ADCY1 COPB2 POLR1HASP PUM2 CASP10 FBLN2 ADGRE3 ZP2 CRYBB1 LINC01565 ZPBP AMD1 PLK1 CSNK2A1 DVL2
ARHGEF12 SLF2 ZSCAN16 ZSCAN12 KLF15 TMCO1 MYO1F ATP6V1D CD24 ATP5MG ADD3 GPR161 GGCX TOX4 CYLD URI1 ID2 DBP SKIC2 ASB9 DOK2 SMNDC1 ACTR2 COBLL1 CACNG2
DUSP4 CROCC ELK4 CENPN ARPC5 POP4 LRCH1 FGFR2 AARSD1 TAF6 ASB8 ARL6IP4 UBE3C ZMYM2 FUBP1 GABRR2 MVB12B HR44 SHB BMP5 ACTN4 HUWE1 FBXO11 CTRL ARHGAP25
RFX5 ARRB1 CYP1A1 ZNF93 METTL4 JPT2 HOOK1 TOP2A ZYX BAHD1 ATP6V0A1 ARID4B TCF3 ZZEF1 CUL9 HADH DEGS1 COL19A1 PIGB BLK DIPK2B NR3C1 GPR25 CLCA1 ARHGAP35
CDC42EP2 ARAP2 SLC25A46 HLA-DRA CRYZ POLD4 AFF1 ATP2A3 CD4 NOSIP COA1 DNAH17 CADM4 MSH6 ASMT GLRX3 CALML3 ACTB TRAPPC6A FUT9 CNOT7 ATP2C1 MYL9 HLA-DMA SUPV3L1
DAXX EIF4A1 BLCAP CAPZB CBX3 BABAM2 CSPG5 SYNE2 GLOD4 RAB3GAP1 DKK3 AKAP13 PHGDH APAF1 HOXD10 ALDOC DMP1 DSP KCND3 CD44 BCLAF1 MACF1 ZNF839 ZNHIT1 DGCR6L
AGK MOG ACTR5 HHEX DDX43 ZC2HC1C CCDC93 NPAS2 FBRS MNAT1 P2RY13 FERMT2 ADAM10 NPRL3 CEP57 GCNT1 B3GALT1 ZNF84 ADSL CHRNA4 CLIC3 ADGRB1 ATP9A TCERG1 VPS72
JMJD6 CDC14A EPS8L3 CD244 OXA1L HMG20B DIMT1 CTSD USP14 GUCY1A2 LAMP1 OXCT1 CDKL5 CD3G CES3 DMAC2L CCNH BAD DSCC1 PRDX6 PCM1 DCAF7 MAPK13 CCNT2 TIMM17B
EFCAB14

Gene set: CPC012 MCF7 24H-BRD-K13810148-10.0
